# BRD-K63606607_-666_HEPG2_6.0_h_10.0_um

Organism: Homo sapiens
Source: Harmonizome dataset LINCS L1000 CMAP Signatures of Differentially Expressed Genes for Small Molecules
Set type: small molecule perturbation
Association: gene-small molecule associations by differential expression of gene following small molecule perturbation
Measurement: gene expression by L1000 assay

Increased expression (54):
SAT1, CXCL10, CLIC4, CNN3, CD55, CHIC2, MYH10, CREB3L2, CCL20, LDLR, EFNA1, HES1, TPD52, KLK5, COL11A1, ETS2, ID2, ATF3, SLC39A14, DPM3, FST, CD200, F2R, S100A9, LEF1,
EGR1, TCF7L2, 1060P11.3, H1-0, PAWR, HEBP2, IER3, MMP9, GBP1, CD163, TNS3, TXNIP, CCN1, ZNF91, CXCL11, JUN, S100A8, SELENOP, BIRC2, DUSP6, EMP3, ZFP36L1, HMGCS1, TXNL4B, BTG3,
KLF6, TSC22D2, CASP10, GADD45B

Decreased expression (30):
ADGRL2 ANPEP C6orf62 CDC42EP4 CTBP2 DCN DNAJA1 DNAJB1 EIF5 GNG11 HOXC6 HSPA1A HSPA8 JAK1 MAT2A ME2 MME MSH6 MYH11 PAPSS2 PRPF4 PTGS1 REG1A SLC1A1 SLC4A4
TFPI2 TSPAN8 TXNDC9 WNT5A ZDHHC6
